Organism: Homo sapiens
Source: Enrichr library LINCS L1000 Chem Pert Consensus Sigs
Set type: genes differentially expressed after treatment with a drug or compound
Resource: https://maayanlab.cloud/sigcom-lincs/#/Download

Up-regulated or higher (246):
SSPN, SORD, HMMR, MICA, AMIGO2, IGLL1, COCH, ATP2B4, FAM111A, TTC3, ZBTB16, ARMC9, ANXA3, CPSF1, MANSC1, OPN3, OLFM4, TLR7, NPIPB3, SLC26A2, DCT, DEGS1, INHBB, TOP2B, RORA,
VCAN, PDGFC, ZNF721, ALOX5, ZNF160, SLC12A8, IRF4, SLC24A3, XRCC2, CD44, CPOX, UROD, ITPR3, TSNAX, OPHN1, PACSIN3, PLAAT3, DEK, KLK7, TYR, GPRC5B, CD14, KDM5D, TNFAIP8, TMEM158,
ARHGAP29, KAT2B, GNAS, CDCP1, SLC12A2, MGAT4B, HIRA, PPL, IGSF1, EIF5A, MKRN1, TMEM255A, SOAT1, MUC16, CXCL5, MAGEA12, PRAME, VPS28, MNDA, ICOS, OBSL1, F2RL1, L1CAM, TRIP6, CPS1,
NMU, OLR1, AP2M1, LEF1, SLC6A8, CDKN2C, CDC20, IL15, TAX1BP1, SCRIB, RAB6B, ATP6V0E2, PFKL, ITGA3, CD55, S100A2, LTBP1, KRT7, BTN3A3, GABRE, ZBTB20, DEFB1, SCEL, NMI, WDR45,
RPS4Y1, PLK2, NT5E, NID2, PRKAR2B, BHLHE41, MCOLN1, ARL6IP5, TRAM1, EPYC, OPTN, ADGRG6, PPBP, LRRC8D, BEX3, MYOF, XRCC5, LY75, PMEL, AIM2, ITGB3, ATG3, F2R, AHNAK2, DTX4,
GSDME, GBP1, AIDA, KCNJ16, RGS1, DBN1, GPR161, FRMD4A, MPHOSPH8, IKZF1, HBD, TRAPPC3, MAGEA1, ITGA7, HMG20B, HECA, PSMD2, MME, CST6, DIP2A, FOLR1, KDELR3, LYPD1, TMOD1, BTG2,
PDE1A, EIF1AY, TMEM63A, CDH6, TRIM29, ZMPSTE24, PHLDA2, HMGCS1, NVL, EYA2, PARP4, C3, GMPR, BAG2, TAP1, SHTN1, LBH, SLPI, HAUS2, BAG6, KRT81, FCGR2A, SESN1, CBS, BTG3,
STK38, ADCY1, CREBL2, IL7R, COL11A1, GBP2, PIK3CA, CELSR2, FZD6, TRIM38, CAST, CCN3, FYB1, BCAS3, RGS10, PF4, MAGEA3, OGFRL1, LDOC1, AFF1, TNFSF4, ST3GAL6, ZBED2, LAPTM4B, HBZ,
SCD5, PERP, LXN, CX3CR1, PRR11, NPY1R, OXTR, SOX10, RNF128, CAP2, TNFRSF21, NRN1, ITIH5, SPON1, GUCY1A1, MATN2, FIS1, PDGFRL, AFP, CXADR, LRRFIP1, PPP1R1A, SFRP1, TYRP1, KCNN2,
MAGEA6, FHIT, MSLN, CCNG1, DTNA, DGAT1, FADS1, CAV2, SERINC1, CLIC5, PPOX, SPAG1, FPR1, TLE2, GRAMD2B, ALAS2, GOLGA8A, MAMLD1, NAMPT, ZNF652, UCP2

Down-regulated or lower (247):
ABCA8, ABHD2, ACAP1, ACAT1, ACOT7, ACP5, ACTA2, ADM, AGR2, AGT, AGTR1, AKR1B10, AKR1C1, AKR1C2, AKR1C3, ALDH1A1, ALDH2, APLP2, AQP1, AQP3, ARF3, ARHGDIB, AUTS2, AZGP1, BCCIP,
BCL2L11, BGN, C4BPA, C7, CA12, CA2, CACNA2D2, CCL19, CCN2, CCND2, CD34, CD52, CDH11, CDH5, CEACAM6, CH25H, CHD9, CHEK1, CHI3L1, CIAO2B, CLEC11A, CNTNAP2, COL1A2, COL2A1, COL3A1,
COL6A3, COLEC11, COPS7A, COQ9, CORO1A, COX16, COXFA4L2, CPA3, CRABP2, CRIP1, CRISPLD2, CRYM, CXCL13, CXCL14, CXCL6, CYB5A, CYTL1, DACH1, DCN, DCPS, DCXR, DDX10, DGUOK, DLC1, DLX2,
ELN, EMILIN1, ENC1, ENDOD1, ENG, ENPP2, EPHA3, EPHX1, EXT1, FABP5, FBLN5, FCGRT, FKBP1B, FMOD, FNDC3B, FRY, FXYD6, GALNT6, GAREM1, GATM, GEM, GGH, GNAI1, GOLIM4, GOT1,
GPNMB, GPX2, GSE1, GSTA1, GSTA4, GSTP1, HAS2, HAT1, HMOX1, HNMT, HOMER1, HOPX, HS2ST1, HSD17B6, HYAL2, ID1, ID4, IFI27, IFI30, IFITM1, IGFBP4, IL1R1, IL3RA, IMPA2, IRF6,
ITGA6, JAM3, KCNE4, KLF4, KLF9, LAMA2, LAMP3, LAMP5, LGALS1, LGALS2, LHFPL6, LIMA1, LPCAT1, LPXN, LTF, LUM, LYZ, MALL, MAP7, MCAM, MFAP2, MGAM, MMP12, MMP9, MNAT1,
MPO, MXRA7, MYO1B, NAT1, NDNF, NFATC3, NIP7, NRP1, NRXN2, NUDT9, ORM1, OXA1L, PCSK6, PDGFRA, PDZK1, PEG3, PENK, PGC, PIN1, PLIN2, PLPP3, PON3, PPP1R15A, PPP2CB, PSMD3,
PTPN13, PUDP, PYCARD, RAB20, RAC2, RAP1GAP2, RAP1GDS1, RAPGEF5, RBBP8, RCBTB2, RFTN1, RGCC, RGS13, RGS3, RGS4, RHOB, RHOBTB3, RNF167, RRP12, RRS1, RUFY3, S100P, SEL1L3, SEMA4A, SERPING1,
SFTPB, SFTPD, SGK1, SH3BGRL3, SHMT2, SLC12A7, SLC27A3, SLC2A10, SLC35G2, SMAD5, SMAD7, SNAI2, SNRPB, SOBP, SOCS1, SORBS2, SOSTDC1, SPARCL1, SPINT2, SPRED2, SPRY2, SRC, SST, STAP1, SYNJ2,
TAGLN, TARBP1, TBX3, TCTA, TFF3, TIPARP, TMEM14A, TMEM176A, TMEM176B, TMEM208, TMPRSS2, TOX3, TSPAN7, UBE2N, UNC13B, VASP, VPS72, VWF, WASL, YWHAH, ZC3H12A, ZFYVE16

Gene list: Dicycloverine
